Organism: Mus musculus
Source: PTMsigDB
Category: sites that change under a treatment, curated by PhosphoSitePlus

Proteins with sites that go up (6):
- Creb1 (cAMP responsive element binding protein 1): S133 up; PMID 11909979, 12773393
- Irs1 (insulin receptor substrate 1): S307 up; PMID 15020250, 16055440
- Jun (Jun proto-oncogene, AP-1 transcription factor subunit): S63 up; PMID 11909946, 12881422, 21463260
- Mapk14 (mitogen-activated protein kinase 14): T180 up; Y182 up; PMID 11909979, 17906627, 10867029
- Mapk8 (mitogen-activated protein kinase 8): T183 up; Y185 up; PMID 10867029, 21540183
- P42225: S727 up

Signature: ANISOMYCIN
